# diazoxide-5810

Organism: Homo sapiens
Source: Harmonizome dataset CMAP Signatures of Differentially Expressed Genes for Small Molecules
Set type: small molecule perturbation
Association: gene-small molecule associations by differential expression of gene following small molecule perturbation
Measurement: gene expression by microarray

Increased expression (99):
RNF125, DOCK5, ISG20, CYP2R1, SPAST, SPRYD7, AP1S1, SLC39A9, AGT, MTF2, SRC, FYB1, MYH15, RPS6KA2, IL1R2, SLC23A2, ABCG2, TMCC1, CFLAR, CTDP1, CDK12, RAD51D, PLEKHO1, SMC1A, RAB3IL1,
SHANK2, KDM4C, HOOK1, FDX1, FLI1, OSMR, LRRC61, TREX1, TAGLN3, DIPK1A, P2RX4, SGPL1, ZNF451, ZFTRAF1, PITX2, ZNF589, ARHGDIA, SLC67A1, WDR62, ANP32A-IT1, IFI6, SUGP1, SYP, P2RY6, LAT2,
RPS3A, DEF6, INO80B, LMF2, KMT5A, RAPGEF5, AGO4, ZNF230, ARMC8, C1QTNF1, PEX6, NEK1, SCARB2, FAXDC2, TCEAL2, ST6GALNAC4, MAPT, GALK2, RHPN1-AS1, CHEK2, FAM50B, FNDC3A, GIT2, MGC12488, FXR2,
VHL, CCP110, ODF2, KIF1A, MTERF4, CTNS, KIT, ING1, DEAF1, PARP3, DRC4, NR4A2, COMT, BCL11B, BCL2, IGHG1, PC, SLC17A5, PRSS22, PELO, PLBD1, TOX4, BTC, CRYBB2P1

Decreased expression (99):
- ACIN1 (apoptotic chromatin condensation inducer 1)
- ALS2CL (ALS2 C-terminal like)
- ANXA10 (annexin A10)
- BAHD1 (bromo adjacent homology domain containing 1)
- CAMTA2 (calmodulin binding transcription activator 2)
- CBX7 (chromobox 7)
- CDIP1 (cell death inducing p53 target 1)
- CDKL3 (cyclin dependent kinase like 3)
- CEP112 (centrosomal protein 112)
- CHST10 (carbohydrate sulfotransferase 10)
- CIAO3 (cytosolic iron-sulfur assembly component 3)
- CLCN2 (chloride voltage-gated channel 2)
- CLK1 (CDC like kinase 1)
- CNKSR1 (connector enhancer of kinase suppressor of Ras 1)
- CORT (cortistatin)
- CTSK (cathepsin K)
- CUL9 (cullin 9)
- CXCL3 (C-X-C motif chemokine ligand 3)
- CYP17A1 (cytochrome P450 family 17 subfamily A member 1)
- CYP26B1 (cytochrome P450 family 26 subfamily B member 1)
- CYP27A1 (cytochrome P450 family 27 subfamily A member 1)
- DDX60 (DExD/H-box helicase 60)
- DGKZ (diacylglycerol kinase zeta)
- DHRS11 (dehydrogenase/reductase 11)
- DNAL4 (dynein axonemal light chain 4)
- ELP4 (elongator acetyltransferase complex subunit 4)
- ERF (ETS2 repressor factor)
- FBRS (fibrosin)
- GABPA (GA binding protein transcription factor subunit alpha)
- GNB1L (G protein subunit beta 1 like)
- H1-6 (H1.6 linker histone, cluster member)
- H2AC17 (H2A clustered histone 17)
- HLA-J (major histocompatibility complex, class I, J (pseudogene))
- HSD17B14 (hydroxysteroid 17-beta dehydrogenase 14)
- IFT56 (intraflagellar transport 56)
- KDM5C (lysine demethylase 5C)
- KRCC1 (lysine rich coiled-coil 1)
- LOC202181
- LRRK1 (leucine rich repeat kinase 1)
- LSR (lipolysis stimulated lipoprotein receptor)
- MAP3K20 (mitogen-activated protein kinase kinase kinase 20)
- MAPK12 (mitogen-activated protein kinase 12)
- MAPKAP1 (MAPK associated protein 1)
- MAST3 (microtubule associated serine/threonine kinase 3)
- MCM9 (minichromosome maintenance 9 homologous recombination repair factor)
- MXRA8 (matrix remodeling associated 8)
- MYL5 (myosin light chain 5)
- NDE1 (nudE neurodevelopment protein 1)
- NUDT13 (nudix hydrolase 13)
- NXPH4 (neurexophilin 4)
- OGDH (oxoglutarate dehydrogenase)
- OLFML2A (olfactomedin like 2A)
- OSR2 (odd-skipped related transciption factor 2)
- PAN2 (poly(A) specific ribonuclease subunit PAN2)
- PAQR6 (progestin and adipoQ receptor family member 6)
- PDE8B (phosphodiesterase 8B)
- PKN1 (protein kinase N1)
- PLCB3 (phospholipase C beta 3)
- PLEKHO2 (pleckstrin homology domain containing O2)
- PPP1R3C (protein phosphatase 1 regulatory subunit 3C)
- PPP2R5B (protein phosphatase 2 regulatory subunit B'beta)
- PRKAA2 (protein kinase AMP-activated catalytic subunit alpha 2)
- PRR15L (proline rich 15 like)
- PTGS2 (prostaglandin-endoperoxide synthase 2)
- RAB5B (RAB5B, member RAS oncogene family)
- RIN1 (Ras and Rab interactor 1)
- RNF19A (ring finger protein 19A, RBR E3 ubiquitin protein ligase)
- RUFY2 (RUN and FYVE domain containing 2)
- RUSC2 (RUN and SH3 domain containing 2)
- SCARA3 (scavenger receptor class A member 3)
- SDC3 (syndecan 3)
- SERPINB2 (serpin family B member 2)
- SIX1 (SIX homeobox 1)
- SLC2A10 (solute carrier family 2 member 10)
- SLC37A1 (solute carrier family 37 member 1)
- SLC39A7 (solute carrier family 39 member 7)
- SOX12 (SRY-box transcription factor 12)
- SPAG4 (sperm associated antigen 4)
- STEAP4 (STEAP4 metalloreductase)
- TAF13 (TATA-box binding protein associated factor 13)
- TEDC2 (tubulin epsilon and delta complex 2)
- TLN1 (talin 1)
- TM7SF2 (transmembrane 7 superfamily member 2)
- TMEM115 (transmembrane protein 115)
- TNFSF12 (TNF superfamily member 12)
- TPRA1 (transmembrane protein adipocyte associated 1)
- TRABD (TraB domain containing)
- TRAIP (TRAF interacting protein)
- TUBA3C (tubulin alpha 3c)
- TUBA3D (tubulin alpha 3d)
- UBE2L6 (ubiquitin conjugating enzyme E2 L6)
- UBQLN4 (ubiquilin 4)
- USP5 (ubiquitin specific peptidase 5)
- VEZT (vezatin, adherens junctions transmembrane protein)
- WDR19 (WD repeat domain 19)
- XYLT2 (xylosyltransferase 2)
- YJU2 (YJU2 splicing factor homolog)
- ZNF107 (zinc finger protein 107)
- ZNF813 (zinc finger protein 813)
